Screen: Regulators of ADC toxicity in Ramos, anti-CD22-asparagine-PEG2-maytansine 2 nM
Species: Homo sapiens
Database: BioGRID ORCS
Cells: Ramos (Burkitt Lymphoma Cell Line)
Setup: Drug Exposure, 14 Days, anti-CD22-asparagine-PEG2-maytansine 2 nM
Phenotype: response to chemicals
Library: Bassik Human CRISPR Knockout Library (CRISPRn, knockout, Cas9)
Format: Pool, positive and negative selection
Genes scored: 20453
Analysis: CasTLE
Study: Tsui CK (2019), PMID 31451760

Hits (171):
- CD22: CasTLE Score 519
- SLC46A3: CasTLE Score 481
- MFSD12: CasTLE Score 266
- WDR81: CasTLE Score 252
- WDR91: CasTLE Score 145
- UBXN4: CasTLE Score 117
- XPNPEP1: CasTLE Score 115
- MEN1: CasTLE Score 112
- PGP: CasTLE Score 104
- CTSA: CasTLE Score 93.1
- HNRNPF: CasTLE Score 91.9
- NKRF: CasTLE Score 91.8
- RAB7A: CasTLE Score 87.6
- RHOH (ras homolog family member H): CasTLE Score 82.5
- HIPK1: CasTLE Score 80.5
- CTNS: CasTLE Score 77.5
- ODC1: CasTLE Score 69
- CTSS: CasTLE Score 63
- MEAF6 (MYST/Esa1 associated factor 6): CasTLE Score 60.9
- RPL28: CasTLE Score 60.5
- DOT1L: CasTLE Score 60.1
- SP2: CasTLE Score 60
- KMT2A (lysine methyltransferase 2A): CasTLE Score 58.1
- FAAP24 (FA core complex associated protein 24): CasTLE Score 56.8
- ZNF296: CasTLE Score 56.7
- SPCS1: CasTLE Score 55.3
- GIGYF2: CasTLE Score 53.7
- ELF1 (E74 like ETS transcription factor 1): CasTLE Score 52.4
- BTK: CasTLE Score 51
- DGKD: CasTLE Score 51
- CWC27: CasTLE Score 48.4
- PCNP: CasTLE Score 48.2
- CCT8L2: CasTLE Score 47.8
- RMC1: CasTLE Score 47.8
- NUDCD1: CasTLE Score 47.7
- PGLS: CasTLE Score 47.4
- RPE: CasTLE Score 47.2
- RASA2: CasTLE Score 46.9
- HNRNPH1: CasTLE Score 46.8
- RCAN2: CasTLE Score 46.5
- ETS1: CasTLE Score 45.2
- AHCYL1: CasTLE Score 45.2
- EIF4E2: CasTLE Score 44.2
- UBE2D3: CasTLE Score 43.5
- NAGK: CasTLE Score 42.6
- TIAL1: CasTLE Score 41.3
- ID1: CasTLE Score 40.8
- XNDC1N: CasTLE Score 40.4
- TCEAL7: CasTLE Score 39.8
- LCK: CasTLE Score 38.7
- MYBL1: CasTLE Score 37.5
- CHST8: CasTLE Score 37.1
- NASP: CasTLE Score 36.1
- HK2: CasTLE Score 36
- HSPA14: CasTLE Score 35.9
- CBFB (core-binding factor subunit beta): CasTLE Score 35.4
- TKT: CasTLE Score 35.2
- GNPNAT1: CasTLE Score 34.4
- KIF18B: CasTLE Score 34.2
- LCE1C: CasTLE Score 34.2
- EBPL: CasTLE Score 33.9
- PKM: CasTLE Score 33.9
- SLC2A1: CasTLE Score 33.9
- PSIP1: CasTLE Score 33.7
- ENSG00000268953: CasTLE Score 33.7
- TBC1D17: CasTLE Score 33.7
- CD79B: CasTLE Score 33.7
- ADGRF5: CasTLE Score 33.6
- IL12RB2: CasTLE Score 32.7
- FXYD3: CasTLE Score 31.7
- GIMAP6: CasTLE Score 31.6
- RPS4X: CasTLE Score 31.3
- GPI: CasTLE Score 30.9
- PDE12: CasTLE Score 30.9
- MYB: CasTLE Score 30.8
- YAE1: CasTLE Score 30.3
- SPEN: CasTLE Score 29.9
- DDX39B: CasTLE Score 29.9
- OR4F17: CasTLE Score 29.7
- RBM26: CasTLE Score 29.5
- OTUB1: CasTLE Score 29.3
- DDOST: CasTLE Score 29.2
- BRD9: CasTLE Score 29.2
- UBE2C: CasTLE Score 28.6
- TMEM39B: CasTLE Score 28.5
- HS3ST3B1: CasTLE Score 28.3
- COMMD3-BMI1: CasTLE Score 28.3
- DDX39A: CasTLE Score 28
- ACTR1A: CasTLE Score 28
- PLCG2: CasTLE Score 28
- APEX2: CasTLE Score 27.9
- ENSG00000174595: CasTLE Score 27.7
- MTA2: CasTLE Score 27.7
- GTF2H5: CasTLE Score 27.7
- CDC37: CasTLE Score 27.6
- DNAJC13 (DnaJ heat shock protein family (Hsp40) member C13): CasTLE Score 27.5
- GNE (glucosamine (UDP-N-acetyl)-2-epimerase/N-acetylmannosamine kinase): CasTLE Score 27.3
- ENSG00000266953: CasTLE Score 27.1
- VSTM2B: CasTLE Score 26.6
- CCNB1: CasTLE Score 26.6
- XRN2 (5'-3' exoribonuclease 2): CasTLE Score 26.2
- IARS1 (isoleucyl-tRNA synthetase 1): CasTLE Score 26
- ZFR: CasTLE Score 25.9
- CTSC: CasTLE Score 25.9
- ATP5PB: CasTLE Score 25.8
- PGAM2: CasTLE Score 25.8
- SLC19A1 (solute carrier family 19 member 1): CasTLE Score 25.8
- WDR88: CasTLE Score 25.7
- WDR46 (WD repeat domain 46): CasTLE Score 25.6
- SUCNR1: CasTLE Score 25.5
- SYK (spleen associated tyrosine kinase): CasTLE Score 25.2
- MYBL2: CasTLE Score 25
- COPS3: CasTLE Score 24.9
- GDAP1L1: CasTLE Score 24.9
- KLF8: CasTLE Score 24.8
- LRRC40: CasTLE Score 24.8
- ARID4A: CasTLE Score 24.6
- CHD8: CasTLE Score 24.5
- WASHC2A: CasTLE Score 24.4
- FCN1: CasTLE Score 24.4
- LGALS7: CasTLE Score 24.4
- FFAR1 (free fatty acid receptor 1): CasTLE Score 24.3
- DDX24: CasTLE Score 24.1
- NDUFA2: CasTLE Score 24.1
- EDC3: CasTLE Score 24.1
- PPP5C: CasTLE Score 23.6
- SCGB2B2: CasTLE Score 23.6
- ASPM: CasTLE Score 23.5
- HNRNPAB: CasTLE Score 23.4
- MTF2: CasTLE Score 23.3
- SLC35E2B (solute carrier family 35 member E2B): CasTLE Score 23.3
- EMX2: CasTLE Score 23.3
- UBE2G2: CasTLE Score 23.2
- SLC7A9: CasTLE Score 23.1
- EWSR1: CasTLE Score 23
- TMEM235: CasTLE Score 22.9
- CELF1: CasTLE Score 22.8
- POP4: CasTLE Score 22.4
- FXYD1: CasTLE Score 22.3
- UBL7: CasTLE Score 22.1
- KDM6A: CasTLE Score 22.1
- DPY19L3: CasTLE Score 22
- SELENOI: CasTLE Score 21.9
- COPS7B: CasTLE Score 21.9
- SPI1: CasTLE Score 21.8
- TROAP: CasTLE Score 21.7
- SRM (spermidine synthase): CasTLE Score 21.7
- SRP9: CasTLE Score 21.6
- KAT5: CasTLE Score 21.6
- C19orf12: CasTLE Score 21.5
- EPC1 (enhancer of polycomb 1): CasTLE Score 21.3
- LIPA: CasTLE Score 21.3
- BLNK: CasTLE Score 21.3
- PCGF1: CasTLE Score 21.2
- TOE1: CasTLE Score 20.9
- DLGAP5: CasTLE Score 20.9
- POLE3: CasTLE Score 20.8
- ZNF536: CasTLE Score 20.7
- PTP4A2: CasTLE Score 20.7
- FFAR3: CasTLE Score 20.7
- BAZ1B: CasTLE Score 20.7
- SMARCC1: CasTLE Score 20.6
- RBM6: CasTLE Score 20.4
- AURKA: CasTLE Score 20.4
- FAM110B: CasTLE Score 20.3
- GPS2: CasTLE Score 20.2
- USF2: CasTLE Score 20.2
- RCOR1: CasTLE Score 20.2
- CDK15 (cyclin dependent kinase 15): CasTLE Score 20.1
- NINJ1: CasTLE Score 20.1
- RHPN2: CasTLE Score 20.1
